Set: Fludrocortisone Acetate-125 mg/kg in CMC-Rat-Heart-1d
Species: Rattus norvegicus
Database: Enrichr library DrugMatrix
Set type: genes differentially expressed in rat or human cells and tissues after a compound
Resource: https://ntp.niehs.nih.gov/drugmatrix/

Up-regulated or higher (291):
Bhlhe41, Csrp3, Pxylp1, Atp13a1, P2rx2, Id3, Atp1b1, Tmem50a, Zfp469, Mrps9, Psmc4, Eif5, Isg20l1, Hmga2, Pccb, Ccnd2, Coa5, Parp9, Ppp1cc, Pabir1, Psmd11, Kars1, Cstb, Med1, Dcakd,
Plpp7, Src, Adra1b, Micos10, Acox1, Ivns1abp, Hrc, Bola3, Sp140, Sars1, Eif2s1, Chst10, Penk, Ndrg4, Triobp, Mrps23, Tacr1, Psmb9, Stat2, Slc25a20, Hspb6, Mpc1, Irf1, LOC100910973, Fam76a,
Slc48a1, Acsl1, Faap24, Arid2, Ywhah, Cd14, Atp5mc3, Usp18, Vdac2, H1f0, Plbd1, Oasl, Adprhl1, Kgd4, Kmt2b, Hrg, Cox10, Fitm1, Pdia3, Arl6ip5, RGD1309362, Fam111a, Ifit2, Sp110, Tyrobp,
Mmrn2, Psmd12, Dhrs7c, Gbe1, Kcnt1, Timm10, Cox14, Vps29, Mmp2, LOC120101643, Lgals3bp, Cd47, Ctbp1, Slc25a4, Acadl, Banf1, Casp4, Lcp1, Atp5mf, Foxa3, Usp14, Araf, Pcmtd2, Pdk1, Ldb3,
Slc35f5, P4ha1, Usp2, Decr1, Pgm1, Pnpt1, Ehd4, Idh3g, Cmtr1, Ppp1cb, Unc119, Irgm, Suclg1, Irf9, Mybpc3, Parp14, Shisa5, Akr1c14, Zfp36, Agrn, Oas1b, Arhgef3, Samm50, Ccng1, Smad5,
Tmem38a, Gclm, Hadhb, Aqp7, Hipk2, Bsg, Smtn, Pklr, Psme4, Anp32e, Rsad2, Cd36, Tle5, LOC100125365, Fh, Ndufb8, Serf2, Tdrd7, Pdlim3, Nptxr, Brd2, Tfam, Ptgis, Cox7b, Pnpla2,
Tor3a, Slc6a8, Hcfc1r1, Ifit3, Clic5, Cpt1b, Wars1, Sdhb, Ibsp, Adgre5, Herpud1, Map2k5, Cnp, Etnk1, Pcsk7, Cmpk2, Fam120a, Itgb1bp2, Scn4a, Selenop, Gbp2, Upp1, Cxcl9, Chchd3, Srrm2,
Dapk1, Pkig, Trim5, Dusp2, Vps51, Psmb7, Ndufb10, Dcxr, Wdr83os, Rps15, Gatad2b, Srsf5, Tmem14c, Slc12a7, Ptgds, Trex1, C1qb, Pitpnm1, Babam2, Cxcl10, Rasl10b, Ppp4r3a, Samd9, Adora3, Nlgn2,
Acadm, Xdh, Ubr4, Inhbe, Hspa4, C1qc, Atf3, Apoo, Capn15, Cox6a2, Rangrf, Fhl1, Tfg, Morc3, Grn, Cdc42, Gstp1, Tmem256, Nit2, Mcee, Spats2l, Ifit1, Vamp5, Psme1, Serping1,
Shfl, Rrad, Kcna2, Clybl, Gpx3, Psmb10, Phpt1, Bag3, Rnf7, Apol9a, Trak1, Ddx24, Ascc3, Atp5f1d, Tap1, Helz2, Lamtor1, Alas1, Glod5, Tgm2, Popdc2, Clic2, Lmod2, Psmb3, Rnf114,
S100a1, Schip1, Mylk3, Per1, Klf9, Psmd13, Tmem126a, Cycs, Ifi35, Ldhb, Rpl6, Pecr, Rexo2, Ramp2, Prph, Ptp4a3, Acta1, Ccl2, Obscn, Cpt2, Pgm2, Hspa8, Slc25a3, Csnk1d, Hk1,
Cyp1b1, Srgn, Xirp1, Phldb1, Pfdn1, Ube2l6, Sert1, Mag, Fth1, Ywhag, Stat1, Phb2, Swi5, Oas1k, Irf7, Hspb7

Down-regulated or lower (309):
Abhd8, Abi1, Abi3bp, Acaa2, Acyp1, Auh, Akr1a1, Alas2, Amfr, Anapc5, Ankrd10, Ankrd13c, Anxa1, Aoc3, Ap1s2, Apln, Arf4, Arl2bp, Asic3, Atp5f1a, Atp5f1c, Atp5mc2, Atp5pb, Atp5po, Atp6v1a,
Babam1, Bckdhb, Bckdk, Bmal1, Bpgm, Bri3, Btbd1, Btbd2, Btf3, Bzw2, C1qbp, Calm2, Calm3, Casq2, Cav1, Cavin1, Cavin2, Cavin3, Ccdc141, Ccdc47, Ccdc80, Ccl6, Ccn2, Ccni, Cd48,
Cd74, Cdipt, Cdkn2c, Cfap20, Cfl1, Churc1, Cidea, Cisd1, Ckm, Clpx, Clu, Col4a1, Col4a5, Col6a1, Coprs, Cops9, Cox5a, Cox8b, Cryab, Ctla2a, Cxcl12, Cxxc5, Dab2ip, Dcn, Dennd2b,
Dennd5a, Depp1, Dlat, Dlc1, Doc2g, Dock9, Dsp, Dstn, Dus1l, Dusp3, Dusp7, Dync1i2, Dyrk2, Ece1, Egln1, Eif3a, Eif3h, Eif5b-ps1, Eln, Emcn, Enpep, Ets1, Fabp4, Fbln5, Fhl2,
Fkbp1a, Flna, G0s2, G3bp2, Gask1b, Gdi2, Gfm1, Gja1, Gnb1, Gsta2, Guk1, Gypc, Hadh, Hbs1l, Hnrnpk, Hnrnpm, Hprt1, Hspa5, Hspe1, Idh3a, Ift43, Igfbp5, Immt, Itga7, Itm2c,
Kank1, Kdelr2, Kiaa1191, Pnp, Lage3, Lamb1, Lamtor3, Laptm4b, Ldaf1, Ldha, Ldhal1, Lmcd1, LOC362665, LOC685548, LOC690109, Lrp1, Ltap1, Ltbp4, Lum, Macrod1, Map4k3, Marcks, Mcrip2, Mfn2, Mgp,
Miga2, Mims1, Mrfap1, Mrpl15, Mrpl21, Mrps12, Mrps5, Mrps7, Msl2, Mxd4, Nap1l4, Napa, Ndufa10l1, Ndufa3, Ndufa5, Ndufb11, Ndufb5, Ndufv2, Nek7, Nid2, Nme2, Nnt, Nomo1, Nop53, Nrbp2,
Nrep, Ntmt1, Nudt4, Ostf1, Otud4, Palm2akap2, Paqr6, Pcbp1, Pcolce, Pgam1, Pgap6, Phlda1, Plaa, Plcg1, Pnrc1, Pole4, Polr2f, Postn, Ppfibp1, Ppp1r3c, Ppp2ca, Prkd2, Psma6, Psmd3, Ptcd3,
Ptpn11, Pxdn, Pyroxd2, Qki, Rab11fip5, Rab29, Rab6a, Rack1, Rbbp7, Rcan2, Retreg1, Retsat, RGD1561181, RGD1564906, Rnasek, Rnf10, Rnpep, Rock2, Rpl10a, Rpl12, Rpl23, Rpl32, Rpl39, Rps17, Rps19,
Rps20, Rps3a, Rps6, Rps8, Rpsa, RT1-Da, Rtn1, Rtn2, S100a16, Scn7a, Sdhd, Sec11a, Selenof, Selenow, Septin4, Serbp1, Serpini2, Sesn1, Sgcb, Sh3bgr, Shmt2, Slain2, Slc38a2, Smpd1, Snrnp27,
Snrpel1, Snw1, Snx5, Sod2, Sorbs1, Sparc, Sparcl1, Spcs3, Sptbn1, Stmn1, Stt3b, Sub1, Sumo3, Sypl1, Tagln2, Tceal8, Tcf4, Tcp1, Tcp11l2, Tfrc, Timm21, Tln2, Tmcc2, Tmed7, Tmed9,
Tmem11, Tmem204, Tmod1, Tmpo, Tpm2, Tpm4, Tppp3, Tprg1l, Trappc13, Trappc5, Tspan3, Tubb4b, Txn1, Txnip, Uba2, Ube2b, Ucp2, Ufsp2, Ugp2, Uqcrc2, Uqcrh, Urod, Vdac3, Vegfa, Vim,
Vwf, Wdr1, Wdr13, Wsb2, Xpo7, Ybx3, Zbtb7a, Zfand6, Zfp36l1
